GSE157904 3 V 1 DOXORUBICIN MOUSE
Mus musculus, Enrichr library RummaGEO DrugPerturbations 2025

Study: GSE157904
Set type: genes differentially expressed after treatment with a drug or compound
Resource: https://rummageo.com/

Up-regulated or higher (804):
2900026A02Rik, Abca12, Abcc5, Abcc8, Abhd14b, Abhd2, Abitram, Ablim1, Ablim3, Acd, Acsbg1, Acsm3, Actn4, Actr8, Adam19, Adamts10, Adamts19, Adamts3, Adamts7, Adcy6, Add3, Adgra2, Aebp2, Agap1, Agpat2,
Agrn, Akap12, Akap13, Akap6, Akap9, Alpl, Als2cl, Anapc2, Ank, Ankhd1, Ankrd9, Anks6, Anln, Ap2b1, Ap3d1, Aplnr, Appl2, Aqp1, Arap1, Arap3, Arfip2, Arhgap27, Arhgap29, Arhgap31, Arhgef1,
Arhgef10, Arhgef10l, Arhgef15, Arhgef40, Arhgef5, Armh3, Arnt, Asap1, Asap3, Asb2, Asic4, Asxl2, Atcay, Atp2a3, Atp8a1, Atp8b1, Atp9b, Atxn2, Atxn7l2, Aurka, Axl, B4galt6, B4gat1, Bach2, Bag3,
Bbs9, Bcan, Bcl11a, Bcr, Blk, Bmp1, Btbd9, Btc, Btg4, Bub1b, C1qtnf2, Cacna1g, Cacnb2, Camsap1, Card10, Card6, Carm1, Caskin2, Castor2, Casz1, Cbfa2t3, Cbl, Cbx2, Cbx6, Cbx8,
Ccar2, Ccdc149, Ccdc181, Ccdc8, Ccdc88c, Cchcr1, Ccnb1, Ccnd1, Ccnq, Cd93, Cdc20, Cdc42bpb, Cdh13, Cdk5rap1, Cdk6, Cdsn, Cenpo, Cenpq, Cep135, Cep295, Cep85, Cep95, Cerk, Cfap20, Chaf1b,
Chd2, Chd3, Chst15, Cic, Cipc, Clcn1, Cldnd2, Cnpy3, Cntln, Cntrl, Col14a1, Col6a1, Colgalt2, Comp, Coro1c, Coro2b, Coro6, Coro7, Cry2, Cspg4, Ctcf, Ctdspl, Ctif, Ctnnb1, Ctsk,
Cttnbp2nl, Cxcl14, Cxcr4, Cyb561d2, Cyp39a1, Cyth1, D630045J12Rik, Daam1, Dach1, Dchs1, Dclk2, Dcp1b, Ddc, Ddr1, Ddx10, Ddx17, Ddx54, Dennd2a, Dennd2b, Dgkz, Dhrs11, Dhtkd1, Dip2a, Dipk2b, Dlg5,
Dlgap4, Dll4, Dnaaf9, Dnah8, Dnajb5, Dnase1l1, Dnase1l2, Dnm2, Dnmt1, Dnmt3a, Dock4, Dock6, Dok4, Dok7, Dpagt1, Dpy30, Dpysl3, Dpysl4, Dsc2, Dus3l, Dusp1, Dusp23, Dync1h1, Dzip1l, E4f1,
Eda, Ednra, Ednrb, Eefsec, Efnb3, Ehd1, Ehd2, Elf4, Elmo1, Eml1, Endov, Enpep, Enpp3, Epb41l4a, Epc1, Ephb1, Ephb4, Epn3, Erbb3, Ercc2, Erg, Erich5, Esam, Espl1, Esrrb,
Esyt2, Etv6, Exoc6b, Exosc10, Eya3, Faap100, Fam117b, Fam120b, Fap, Farp1, Farsb, Fastkd1, Fblim1, Fdft1, Fhl2, Fhod3, Filip1, Fitm1, Fmnl1, Fmnl3, Fnbp1, Foxn1, Frmd4b, Frmd5, Frs3,
Fubp3, Fyn, Fzr1, Gabpb2, Gimap8, Gins3, Gja1, Gjd3, Glb1l3, Glo1, Glul, Gnai3, Gnb1, Golga3, Gpr107, Gpr161, Gpr162, Gpr17, Gpr75, Gprc5b, Gpsm1, Gpsm3, Gramd1a, Gramd1b, Grb10,
Grb14, Grhl2, Gstt1, Gtf2i, Gtf2ird1, Gtpbp2, Gypc, Hcn4, Hdac4, Hectd4, Hecw2, Heph, Herpud1, Heyl, HLA-DOB, Hmcn1, Hmmr, Hnrnpr, Hnrnpul2, Hps5, Hs1bp3, Hs3st5, Hspa12a, Hspa12b, Hspa1l,
Hspg2, Icos, Iffo1, Ift140, Ift80, Il15ra, Il1a, Impdh1, Inafm1, Incenp, Ing5, Ino80d, Inpp1, Inpp5b, Ints6l, Ints7, Ints8, Ipo13, Ipo9, Iqgap1, Iqgap3, Itga6, Itgb6, Itih5, Itpk1,
Itpkb, Itpr2, Itpripl2, Jag2, Jcad, Jhy, Jph2, Kansl2, Kansl3, Kat2a, Kat7, Kazn, Kbtbd12, Kcnd3, Kcnh2, Kcnh7, Kcnj11, Kcnk6, Kdm3b, Kdm4c, Kdm6b, Khdrbs1, KIAA0586, KIAA1614, Kif23,
Kif26a, Kif2c, Klf15, Klhl14, Klhl9, Kmt5a, Krabd3, Kri1, Ksr1, Lad1, Lama4, Lama5, Lamb1, Lamb3, Lbr, Leng8, Lims1, Lmnb1, Lmod2, Lrch1, Lrrc10, Lrrc4b, Lrrc55, Lrrc8c, Lrrfip1,
Ltbp4, Lzts3, Maco1, Magee2, Mamstr, Map1b, Map2, Map3k21, Map4k3, Map9, Mapk11, Mast3, Matcap1, Mbd6, Mcam, Mcm2, Mcm3ap, Mdga1, Meaf6, Mecp2, Med16, Mef2a, Mex3b, Mgat5, Micu3,
Midn, Mitf, Mki67, Mks1, Mllt10, Mmp15, Mpv17l, Mr1, Mroh2a, Ms4a2, Msi1, Msn, Mtmr3, Myadm, Mycbp2, Myh10, Myh7b, Myh9, Myo19, Myo1e, Myo5c, Myorg, Mypn, Naa60, Naglu,
Nat10, Nav2, Nbea, Ndc80, Ndrg3, Ndst1, Negr1, Neurl1b, Nfatc1, Nrf1, Niban1, Nid1, Nid2, Nim1k, Nipal2, Nmral1, Nnat, Noc3l, Nol4l, Nos2, Nos3, Notch4, Nova2, Nphp3, Nptn,
Nr1d2, Nr3c1, Nrbp2, Nrp2, Nsd1, Ntn3, Numa1, Nusap1, Nutf2, Nxf1, Nxpe2, Nynrin, Or6p1, Osbpl3, Osbpl5, Oxtr, P2ry14, Pacs2, Pald1, Papln, Pbk, Pbx1, Pcdh12, Pcdhb14, Pcgf2,
Pcif1, Pclaf, Pcsk6, Pde3a, Pde4c, Pde9a, Pdgfrb, Pds5b, Pdxk, Perm1, Pfdn6, Pfkfb2, Pgap4, Pgghg, Phactr1, Phactr4, Phf21a, Phldb1, Pi16, Pias2, Pias3, Piezo1, Pik3c2b, Pik3r2, Pik3r6,
Pip5k1b, Pirt, Pitpnm2, Pkn3, Pkp2, Plat, Plcb4, Plcd1, Plcd3, Plcl2, Plekha1, Plekha6, Plekhg1, Plekhg2, Plekhg5, Plekhh3, Plekhm2, Plin4, Plscr3, Plscr4, Plxdc1, Plxnd1, Pnma8b, Pola2, Polr1b,
Pou6f1, Ppard, Ppargc1a, Ppargc1b, Ppil3, Ppm1f, Ppp1r10, Ppp1r13b, Ppp1r13l, Ppp1r16b, Ppp1r9a, Prag1, Prdm16, Prdm5, Prkar2b, Prkcg, Prkch, Prkn, Prox1, Prr33, Prrt4, Ptcra, Ptpn14, Ptprb, Ptprm,
Pxdn, Pxn, Pxylp1, Rab14, Rab2b, Rabggta, Racgap1, Ralgds, Ralgps1, Rap1gds1, Rapgef2, Rapgef5, Rasd2, Rasgrp3, Rasip1, Rbm20, Rbm24, Rbm26, Rcor1, Rdh13, Reep3, Rell1, Rftn1, Rgs12, Rgs3,
Rgs6, Rhbdl3, Rhobtb1, Ribc2, Rilpl1, Rin3, Ring1, Ripor1, Rnase12, Zfp36, Rnf207, Rorc, Rpl3l, Rps18, Rps2, Rps6ka1, Rps6ka2, Rps6kl1, Rreb1, Rrm1, Rrn3, Rtp3, Runx1t1, Rusc2, Samd10,
Samd4, Sbf2, Sbk1, Scamp1, Scara5, Sdccag8, Sec23b, Sema6c, Sema6d, Septin1, Septin8, Septin9, Sesn1, Sestd1, Sfi1, SGO2, Sh2b3, Sh3kbp1, Sh3pxd2a, Shank3, She, Shld1, Shroom4, Sipa1l2, Slamf9,
Slc16a12, Slc16a8, Slc1a4, Slc25a22, Slc25a27, Slc25a29, Slc25a37, Slc25a45, Slc2a4, Slc35f1, Slc35f5, Slc36a2, Slc37a1, Slc38a1, Slc38a3, Slc38a9, Slc4a8, Slc5a5, Slc7a1, Slco3a1, Slk, Smad9, Smarca4, Smarca5, Smc2,
Smchd1, Smg1, Smim44, Smim5, Smtn, Smtnl2, Sncaip, Sned1, Snrnp70, Sntb2, Snx12, Sorbs2, Sorbs3, Sox13, Spaca6, Spag5, Spata13, Spata33, Speg, Spout1, Spred2, Sptbn1, Srcap, Srgap2, Srp68,
Srp72, Srrm2, Srsf6, St3gal4, St6gal1, St8sia1, Stard13, Stard8, Stard9, Stk25, Stx19, Sugp2, Sv2a, Sybu, Syk, Sync, Syne1, Syne2, Syngap1, Synj2, Synpo, Synpo2l, Tab1, Tada2a, Taf1,
Tanc2, Tbc1d1, Tbc1d22b, Tbc1d24, Tbc1d2b, Tbc1d31, Tbc1d5, Tbkbp1, Tbl1xr1, Tbl3, Tbx6, Tcaf1, Tcf12, Tcf21, Tchp, Tdp1, Tead2, Tex10, Tex35, Tfe3, Tfpi, Tgfb1, Tgfbr3, Tmc7, Tmc8,
Tmeff1, Tmem106b, Tmem121b, Tmem164, Tmem171, Tmem185b, Tmem214, Tmem52, Tmem94, Tns2, Tob2, Trdmt1, Trib3, Trim3, Trim44, Trim54, Trim63, Trio, Trmt1l, Troap, Trp53bp1, Trpc3, Tspan18, Tspan2, Tspyl2,
Ttc8, Tubd1, Uba2, Ube4b, Ubqln2, Ubr2, Unc13b, Uroc1, Usp28, Uvrag, Uvssa, Vamp2, Vangl1, Vangl2, Vars1, Vash1, Vezf1, Vipr1, Vps72, Vstm4, Wasf2, Wdr11, Wdr25, Whr1, Wipf2,
Wnt5b, Wwtr1, Xpo6, Ypel1, Zbtb12, Zbtb22, Zbtb4, Zc3h4, Zc3h7b, Zcchc8, Zfp28, Zfp280d, Zfp462, Zfp467, Zfp512, Zfp516, Zfp641, Zfp704, Zfp710, Zfp768, Zfp787, Zfp827, Zfp90, Zfyve27, Zhx2,
Zmiz1, Zmynd8, ZNF205, Znrf1

Down-regulated or lower (854):
Apaf1, Med4, Rc3h1, Sar1b, Ube2g1, Resf1, Fbxo30, Nup93, Wfdc2, Paqr4, Ccdc77, Glrx3, Ctr9, Itga7, Slc5a6, Dffa, Zdhhc24, Lrg1, Trnt1, Smad4, Zswim6, Cib3, Slc30a5, Oxnad1, Mrpl37,
Cd36, Cdh4, Ccdc186, Slc35e1, Senp6, Rmp64, Usp53, Tgfbrap1, Sco1, Mogs, Shd, Tmem276, Ubqln1, Kctd8, Ufm1, H3c13, Upk1b, Crhbp, Tmem86b, Klhl40, Gars1, LTO1, Sesn2, Cited4, Eif4e,
Med19, Eif3f, Rimklb, Eaf2, Pdcd7, Decr2, Apex1, Utp25, Rnf185, Pum2, Abraxas2, Comtd1, Josd1, Noc2l, Mcfd2, H2aj, Kctd20, H2ax, Nudt9, Rpl7l1, Hccs, Nudcd2, Brap, Ipmk, Ppp2r2b,
Napepld, Mettl9, Hikeshi, Mtf1, Serpinf2, Golga7, Slc39a6, Hsd17b10, Rnf151, Mbd1, Insyn1, Ets2, Drg1, Mapk1, Zfp146, Isca1, Psmd11, Apeh, Cidea, Ldhb, Ppm1n, Syvn1, Cops8, Phc2, Tax1bp1,
Snx16, Zbtb43, Scgb1c1, Emc2, Vmac, Terf2, Ddx28, P2rx5, Krt26, B3gat3, Atp6v1c1, Polr2a, Tmbim6, Tmem248, Mrpl38, Vma22, Ighmbp2, Ppp2r2a, Btg2, Chmp1a, Tecrl, Arpp19, Pbxip1, Popdc1, Nup50,
Ormdl3, Cpox, Eif1ad, Fam53c, Nasp, Med17, Pttg1ip, Ciao2a, Tmem170b, Fuca2, Tomm70a, Smim20, Ptdss1, Klhdc7a, Atosb, Mrps23, Slc15a2, C1galt1, Ppp3cc, Dusp8, Lrrc51, Diablo, Nabp1, Pdlim5, Rwdd4a,
Pex6, Homer1, Cpsf6, H3-3B, Herpud2, Eaf1, Lmcd1, M6pr, Bambi, Slc35a5, Scn4b, Saraf, Cab39, Habp4, Nr6a1, Frrs1, Trim67, Il23a, Cpxm2, Fzd7, Med7, Ccdc106, Pkn2, Apool, Coq10b,
Xirp2, Ppm1a, Slc9a3, Nip7, P4hb, Rmdn3, Armc5, Nifk, Mrpl46, Sord, Dtna, Got1, Wdr75, Krt6b, Dnajb11, Mak16, Mapkap1, Plpp6, Mrpl49, Ttc7, Lrrc19, Eif1ax, Psmg1, Rab22a, Adprhl1,
Ankrd13b, Pgd, Acta1, Polr2m, Pgm1, Mtx2, Asf1a, Mob1b, Eps15, Lmf1, Pwp2, Rragc, Gck, Urm1, Azin1, Wdr70, Fbxo28, Arc, Emc3, Rab38, Dnaja1, Ankrd13c, Ddias, Ppp1r37, Nuak1,
Osbpl9, Pak1ip1, Rangap1, Cep126, Agpat3, Sumo3, Pole3, Arhgap6, Apex2, Gatd3a, Tcea1, Proser2, Mrpl50, Zfp593, Psme3, Snapc2, Utp3, Fam89b, Nedd1, Rpe, Nom1, Rpp30, Snap29, Mrpl35, Ngrn,
Egf, Fst, Ppp1r3c, Wsb2, Smim3, Tmem101, Ears2, Atg101, Vkorc1l1, Tmem38b, Serinc3, Nhp2, Cops5, Tnks2, Slc22a3, Cfl2, Ppp1r35, Nadk2, Hspa5, Eif2b2, Flad1, Tor1aip2, Phb2, Mrpl43, Atg12,
Spidr, Arrdc3, Ccdc107, Mpg, Wdr45b, Bbc3, Rpia, Fez2, Zscan29, Coasy, Eif3b, Eda2r, Tmem59, Desi2, Hapstr1, Adprs, Apod, Fbxl14, Mmgt1, Csnk1g3, Ube2d1, Etfdh, Rnf2, Epdr1, G3bp1,
Hhat, Twnk, Brd10, Msrb1, Ube2h, Rhod, Fam174a, Nudt13, Nfe2l1, Commd5, Eef1e1, Arl1, Fam110a, Rbm33, Cfap418, H1f2, Trmt61a, Bfsp2, Ccdc86, Ing2, Bap1, Dlgap2, Cacybp, Xrcc2, Crk,
Ythdf1, St3gal5, Stip1, Tango2, Vps28, Zbtb17, Pde12, Dcun1d1, Ogfrl1, Tbx15, Tnpo3, Tsc22d2, Naga, Agpat1, Rnf181, Pex7, Pdhx, Chid1, Atf2, Ppp3cb, Fam185a, Marchf3, Skap2, Syf2, Scp2,
Mrps6, Pcmt1, Pierce1, Trp53inp1, Orc5, Orc2, Ppp1r3a, Smpx, Setd3, Pstk, Pcna, Slc25a48, Ddx47, Prdm2, Hsp90aa1, Mmrn2, Prdx3, Rhbdd3, Tdp2, Dr1, Kif5b, Rnf4, Laptm4b, Csnk1g2, Fen1,
Cmc2, Raly, Rabep1, Chchd7, Hyls1, Efnb1, Rrp36, Tmem250, Cdc50a, Hexim1, Ergic2, Harbi1, Rad1, H1f1, Glrx, Chrna2, Parg, Mrm2, Ass1, EIF2S3, Tyw2, Tpi1, Cd99l2, Irgq, Dnaja4,
Ptgr2, Mybl1, Anks3, Kansl1l, Ppp3r1, Gcc1, Bloc1s6, Kti12, Uhrf2, Pacrg, YAE1, Abt1, Stbd1, Apip, Ephx2, Rap2b, Ccz1, Igf2bp2, Phlda3, Eif4g2, Zbtb11, Mat2b, Tbk1, Bst1, Des,
Rbm15b, Nek7, Lonp1, Sec11a, Fpgt, Pvrig, Fam217b, Xcr1, Clybl, Tecpr1, Pabpc4, Brk1, Zfp428, Tmem33, Acvr2a, Sorcs3, Paip1, Pebp1, Rprd1a, Relch, Guk1, Ndufa10, Maea, Abcb1b, Tra2b,
Fhad1, Tmub1, Bmpr2, Cript, Pah, Gtf3c4, Heca, Pex19, Pa2g4, Med21, Abat, Tmem41b, Oga, Hnf4g, Eif4e2, Ubl3, Mettl22, Slc3a2, Sigmar1, Tcta, Cbfa2t2, Gpbp1, Aggf1, Gtf2a1, Cyfip2,
Cd164, Rrp12, Rflna, Nox4, Rasl11b, Zbtb26, Dpp3, Atf5, Pik3r3, Nfs1, Surf4, Nup37, Hjv, Noct, Amot, Eif1b, Cct3, Ccdc90b, Asb5, Tnfrsf10b, Lox, Naa50, Ell2, Mtrf1l, Impact,
Sf3b5, Slc33a1, Sac3d1, Bud31, Zmat3, Otud6b, Dnttip2, Ythdf2, Commd3, Meiob, Nrbp1, Ctss, Ei24, Net1, Tmem126b, Sertad2, Wipi2, Tob1, Dgki, Tcp1, Clip4, Cdr2, Jmjd4, Marchf5, Trim27,
Taf7, Rheb, Rchy1, Mrps34, Lgr4, Tm9sf2, Acadl, Tmub2, Amfr, Terf2ip, Hspb1, Atxn7, Prune2, Cct6a, Ccar1, Fzd5, Egr1, Nol12, Tysnd1, Tm2d1, Rb1cc1, Chchd2, Kpna4, Lzic, Ecpas,
Fchsd2, Tmem50b, Zfp622, Tusc2, Spast, Faf1, Bzw1, Bloc1s4, Rras2, Rab12, Slc4a7, Six4, Slc27a4, Odc1, Aplp1, Hacd3, Rab5a, Aen, Gtf2b, Tmem127, Eif2s1, Lypla1, Glrx5, Arid1a, Nol8,
Mex3c, Serinc1, Prkar2a, Cplx3, Fam149b, Lemd3, Edrf1, Prlr, Grpel1, Cep170b, Fam8a1, Ttc1, Tfam, Ppcs, Sdhaf2, Cpsf4, Tspan3, Clec16a, Usp47, Tomm22, Map10, Ccdc32, Ccdc25, Ypel5, Fam174b,
H2ac25, Unc50, Iba57, Ube2f, Slx4ip, Enc1, Cpsf3, Vps35, Cops4, Spryd4, Ubfd1, Trak2, Sprtn, Mff, Atg4d, Socs6, Socs4, Rabgef1, Calr, Uba3, Shoc2, Armc10, Rpp38, Akr1e1, Nudt19,
Ipo7, Dnajc3, Samtor, Dnajb9, KIAA1958, Arpc4, Mettl6, Phrf1, Polr3e, Abhd5, Cops2, Slitrk4, Pmpcb, Gna13, Hspa14, Fbxo45, Hpx, Kif6, Ube2b, Chmp1b, Pten, Trmt10c, Scn4a, Zfp654, Zfp655,
Fam181b, Ank1, Mrpl10, Strap, Lin9, Tgs1, Pacsin1, Alkbh5, Mcat, Cpsf2, Jpt1, Tspan31, Krt14, Tada2b, Cfl1, Slc33a2, Lysmd4, Mlec, Eri1, Tug1, Tspyl1, Bet1l, Hars2, Rab10, Capza2, Zfp24,
Aste1, Rnf128, Trp53rkb, Rnf10, Ppp1r3d, Pla2g7, Zbtb38, Ncbp2, Tex30, Inmt, Gtf2ird2, Adgrb1, Rnf169, Polk, Pnpla8, Nkx3-1, P4ha1, Rfx7, Trim23, Inafm2, Etfbkmt, Arl5a, Kat8, Epcip, Fdx1,
Hsd17b4, Pum3, Lpcat3, Rnf214, Oser1, Zfp341, Slc43a2, Hibch, Atpaf2, Ctsd, Aftph, Gsto1, Slc25a44, Cpt2, Dcaf13, Atg16l1, Ilf2, Smim8, Ndel1, Eed, Mgst1, Fastk, Trabd, Rnf8, Mrps26,
Gtse1, Ppp2ca, Prps2, Gtf2e1, Mgat2, Ankra2, Ccng1, Hfe, Cog4, Cct5, Nt5c3, Thrsp, Zbtb41, Ttll11, Slc18a1, Suds3, Uchl3, Hbs1l, Efr3a, Atp6ap1, Cacna1s, Borcs6, Slc35h1, Aaas, Gpat3,
Fabp3, Mri1, Nudt7, Fam13a, Neto2, Coa5, Glyatl3, Eif2ak1, Api5, Asb4, Frat2, Ppp4r3b, Dnajb4, Emc6, Arhgap32, Mier3, Syt12, Mllt11, Afg2b, Mafg, Pnpo, Mtrf1, H6pd, Heatr1, Dennd2c,
Prnp, Apmap, Ebag9, Vps4a, Sox4, Man1a, Ric8a, Abcf1, Grk2, Cdkn1a, Bdp1, Creld2, Nudt21, Ahsa1, Xk, Acbd3, Ddit4l, Krt20, Pdia3, Ube2l3, Phospho2, Slc26a2, Smg5, Trp53inp2, Ankrd40,
Klhl28, Tmx1, Eci2, Ankrd2, Irf2bp1, Sdcbp, Chordc1, Ankrd45, Axin2, Lsm14a, Zfp410, Stam, Msl3, Slc31a2, Mea1, Rlf, Ptpa, Ackr1, Akr1b1, Mapk13, Ttpal, Hnrnpab, Mrs2, Slc39a7, Tmed2,
Bnip3, Tmco1, Psmd5, Vmp1, Marchf2, Syn2, Gjb5, Serf2, Tmem115, Glipr1, Nfyb, Slc25a36, Cnot7, Pla2g4a, Taf12, Irs4, Pex5, Gmnn, Triap1, Prpf18, Ptgds, Rps27l, Oat, Taf4b, Coq3,
Slc19a2, Depdc7, Prr14
